Organism: Homo sapiens
Source: Harmonizome dataset CM4AI KOLF21J CRISPRi Gene Perturbation Atlas
Set type: gene perturbation
Association: gene-gene perturbation associations by differential expression of gene A following perturbation of gene B
Measurement: gene expression by RNA-seq

Increased expression (265):
IZUMO1, KREMEN2, SPINK1, PRELP, BTK, UGT1A8, HGF, OSGIN1, CASP4, RASSF10, IL5RA, APLN, VSTM2A, PTX3, NIPSNAP3B, SPDYE6, SYCP1, MEP1A, MAP3K6, HNF4A, MYT1L, HLX, ENPP6, AGTR1, CFAP74,
HTR6, SLC5A7, SHC2, LRRC55, SYCE3, SOWAHB, NUDT18, S100A2, COL15A1, KRT72, ATOH8, OVCH2, CHRNB3, TPPP, RPH3A, HIC1, KYNU, TTLL2, AIFM3, ASPA, ASPG, SHCBP1L, TGFB3, TRIM74, THRSP,
RPL3L, FSCN2, LCN15, PARP10, KCNE2, ZNF804A, CSNK2A2IP, VEGFD, IRAG2, SELP, YIPF7, AVPR1B, FKBP6, GPR34, PNLIPRP2, ACER1, ACTA2, FRG2C, FIMP1, CCN6, BMAL1, TEX53, LRRC8C-DT, KIF1C-AS1, MAP3K4-AS1,
NHERF4, SPAAR, H3-7, MAJIN, GARIN1A, FLACC1, RTL5, SMIM29, WDR64, PAPOLB, ZAN, NHLRC4, S1PR5, OR11A1, AMBP, TEX101, TUBA3D, PCDHB10, PRB2, SMIM39, IL15RA, SLC35D3, C1QTNF2, PIWIL3, PROZ,
BDKRB2, GC, RASD1, TBX10, SYT15, CNTN6, ZAR1L, SPAG4, CCR3, FOXI2, NPFF, CAPN14, BTBD19, CYP2A6, PYHIN1, CLEC7A, MFSD6L, CHRFAM7A, ZNF471, PRSS53, CD177, DNAJC28, KMO, PCDHA11, EGR2,
ALOX15B, SUN3, SP100, KLK2, AOC3, C17orf107, TEX19, DNAJC12, CDC20B, UGT2B17, SCT, SOWAHA, CALHM1, SEMG1, FNDC8, CLEC4D, CCDC27, ACOX2, PCDHGA4, EBF3, PCDHGA3, PCDHGA2, ODF4, FNDC5, LRRC15,
ANXA9, ANXA8, HMGB4, GPR149, TMEM215, ESPNL, RAB7B, ABI3, SLC36A2, KIF12, RIIAD1, PITX3, EIF4E1B, NFE2, DMRTB1, ITGAM, CD27, ZDHHC11B, FRMPD1, CARNS1, CTXN2, ZNF534, LGALS12, GPBAR1, IL9R,
FGR, CRYBA4, ACSBG2, C17orf100, LY9, TPTE2, SPHKAP, GSTA2, LRRC31, RWDD1, RAB40A, PTDSS1, AGFG2, AIP, NPY5R, RTP1, ZNF385C, NDUFS6, CDC6, RIPK1, BLTP3A, SSRP1, DUSP7, ZFAND3, LRRC34,
MTDH, SLC10A3, ANKFY1, HEXB, XRCC1, TTI1, TPGS2, TTC31, ARGLU1, ANGPTL4, CBLN1, PLAC8, SFRP4, EXOC3L2, TCIRG1, TMSB15C, PLEKHH3, DDX4, NKIRAS1, TUBB, RPS6KA6, ZNF273, SNRPG, CARD14, TXLNB,
PIEZO1, POLE, TMPRSS11A, RBIS, SAE1, ZNF337, EMD, NQO2, DCST2, CRCP, SMAGP, TMEM100, FOXP2, SLC5A4, ELAC1, HRAS, C9orf72, ASB8, HAUS3, CHMP2A, DNM1, FAM184B, MAST1, BCL2, ZNG1C,
NEURL1, DNAJC30, RBM43, TMEM9, SLC20A1, WEE1, VPS28, MRPS14, PROSER2, SLC25A38, KCTD7, AAMDC, LETMD1, HEG1, CCDC107

Decreased expression (104):
PDGFRB, KLHL32, LRRC4, TOLLIP, KANK3, ADPRH, DIDO1, NOS3, RPS21-DT, AGBL1, SUN2, STAR, ICAM5, SYNPO2L, NRG2, FAM3B, FSIP1, RAI2, ZBTB42, VSTM2B, HPCAL4, OXCT2, MROH6, TNFRSF13C, NYAP1,
JOSD2, MYL7, SOX15, ADAMTSL4, DMRT1, NGEF, P2RY12, ABO, FMO1, F3, PLPP7, LINC02560, KLHDC1, C6orf163, SMKR1, CYP4V2, WNT4, HSPB6, SERPINA5, COX6B2, RHBDL1, NPR1, IRF6, NFKBIZ, HSPB8,
PSMD11, FOXB1, HPSE2, DACT2, P4HA1, ZNF362, YBX1, SPDYE3, TMEM59L, DUSP18, PTCH2, SLC39A13, UBE2O, KCTD2, BLTP1, CCDC43, ULBP3, ATP6V1B2, CTDSP1, LZTR1, RNASEL, CCDC81, ZBTB47, SERTAD1, LIPT2,
RIPOR1, EXOC6, TMEM222, SPG7, MREG, ITPKB, NCOA1, USP8, SIGLEC10, LEAP2, MC1R, PAGR1, TBCK, ETV6, HNRNPF, MBOAT1, MED24, RNF208, TNIK, KCNB2, UBR5, USP44, IDH2, MORC2, SERINC1,
NHSL1, SLC50A1, CHIC2, MRPL48

Gene list: SOD3
superoxide dismutase 3, extracellular. This gene encodes a member of the superoxide dismutase (SOD) protein family. SODs are antioxidant enzymes that catalyze the dismutation of two superoxide radicals into hydrogen peroxide and oxygen. The product of this gene is thought to protect the brain, lungs, and other tissues from oxidative stress. The protein is secreted into the extracellular space and forms a glycosylated homotetramer that is anchored to the extracellular matrix (ECM) and cell surfaces through an interaction with heparan sulfate proteoglycan and collagen. A fraction of the protein is cleaved near the C-terminus before secretion to generate circulating tetramers that do not interact with the ECM. [provided by RefSeq, Jul 2008] (NCBI Entrez Gene Database, 6649)
